Adenine_SW 900
Homo sapiens, Harmonizome dataset Tahoe Therapeutics Tahoe 100M Perturbation Atlas

Adenine perturbation in SW 900 cell line (Tahoe Therapeutics)

Set type: drug perturbation
Association: gene-drug perturbation associations by differential expression of gene following drug perturbation
Measurement: gene expression by RNA-seq

Increased expression (100):
FTH1, NAMPT, GAPDH, VEGFA, SMAD3, B2M, NPM1, TMEM156, NR3C1, TXNIP, PRRC2C, ELL2, RNF145, HIF1A, CRIM1, GALNT2, PABPC1, CXCL8, NTN4, MBNL1, TXNRD1, ANKRD28, WAC, SFTPA2, NEK7,
ARHGEF12, SPTBN1, NRP1, GPCPD1, SEPTIN9, ERO1A, CALR, YBX3, SPRED2, ABL2, HIVEP2, SLC2A1, KMT2E, RAB8B, ITGB1, ATP2B1, CDC73, GPRC5A, PRPF8, AFF4, COPA, RLF, GOLGA4, RICTOR, NUP58,
PELI1, MYH9, RACK1, LIFR, CD55, SRPK2, NOP58, DOCK5, PELO, EEF2, SVIL, FAT1, MAPKAPK2, ACBD3, EXT1, KSR1, EPS8, DDX24, TPR, PJA2, POTEF, SHB, ESYT2, UBA6, YBX1,
FNBP1, NPAS2, SIPA1L1, NRIP1, WDR45B, PPP2R2A, TOP1, SETD5, HELZ, MTMR3, UBR5, GOLPH3, WDR26, TPM3, SIK3, GPBP1, DHX15, YTHDC1, BHLHE40, SLTM, PTBP3, ETNK1, SUCO, KLHDC10, IL6ST

Decreased expression (100):
- NRG1 (neuregulin 1)
- FN1 (fibronectin 1)
- PTGS2 (prostaglandin-endoperoxide synthase 2)
- HMGA2 (high mobility group AT-hook 2)
- ASPH (aspartate beta-hydroxylase)
- HSPA5 (heat shock protein family A (Hsp70) member 5)
- GBE1 (1,4-alpha-glucan branching enzyme 1)
- KCNMA1 (potassium calcium-activated channel subfamily M alpha 1)
- CYP1B1 (cytochrome P450 family 1 subfamily B member 1)
- SQSTM1 (sequestosome 1)
- VCL (vinculin)
- ZC3HAV1 (zinc finger CCCH-type containing, antiviral 1)
- TAS2R14 (taste 2 receptor member 14)
- TPT1 (tumor protein, translationally-controlled 1)
- RAI14 (retinoic acid induced 14)
- AEBP2 (AE binding protein 2)
- TMSB10 (thymosin beta 10)
- MBD5 (methyl-CpG binding domain protein 5)
- SLC5A3 (solute carrier family 5 member 3)
- GRB10 (growth factor receptor bound protein 10)
- TRIO (trio Rho guanine nucleotide exchange factor)
- MRPS6 (mitochondrial ribosomal protein S6)
- INTS6 (integrator complex subunit 6)
- LRRC23 (leucine rich repeat containing 23)
- EFNA5 (ephrin A5)
- HLA-B (major histocompatibility complex, class I, B)
- NDRG1 (N-myc downstream regulated 1)
- DNAH5 (dynein axonemal heavy chain 5)
- SYT1 (synaptotagmin 1)
- ZBTB20 (zinc finger and BTB domain containing 20)
- SOX5 (SRY-box transcription factor 5)
- RAD51B (RAD51 paralog B)
- ITGA2 (integrin subunit alpha 2)
- GLIS3 (GLIS family zinc finger 3)
- TMSB4X (thymosin beta 4 X-linked)
- SLC35F3 (solute carrier family 35 member F3)
- SPDYA (speedy/RINGO cell cycle regulator family member A)
- SFRP1 (secreted frizzled related protein 1)
- CADM1 (cell adhesion molecule 1)
- ITGA1 (integrin subunit alpha 1)
- IFI27 (interferon alpha inducible protein 27)
- SOX4 (SRY-box transcription factor 4)
- HNRNPA2B1 (heterogeneous nuclear ribonucleoprotein A2/B1)
- VIM (vimentin)
- LIMCH1 (LIM and calponin homology domains 1)
- LRMDA (leucine rich melanocyte differentiation associated)
- ZFP36L1 (ZFP36 like 1 zinc finger CCCH-type)
- PTPRD (protein tyrosine phosphatase receptor type D)
- ZSWIM6 (zinc finger SWIM-type containing 6)
- DPYD (dihydropyrimidine dehydrogenase)
- SERPINE2 (serpin family E member 2)
- GPC6 (glypican 6)
- IMMP2L (inner mitochondrial membrane peptidase subunit 2)
- MAML2 (mastermind like transcriptional coactivator 2)
- TGFA (transforming growth factor alpha)
- KCNQ5 (potassium voltage-gated channel subfamily Q member 5)
- MYOF (myoferlin)
- TENM4 (teneurin transmembrane protein 4)
- SCD (stearoyl-CoA desaturase)
- CUX1 (cut like homeobox 1)
- IGFBP5 (insulin like growth factor binding protein 5)
- ACTG1 (actin gamma 1)
- APBB2 (amyloid beta precursor protein binding family B member 2)
- BRIP1 (BRCA1 interacting DNA helicase 1)
- GNAS (GNAS complex locus)
- PRKCA (protein kinase C alpha)
- PSD3 (pleckstrin and Sec7 domain containing 3)
- CCDC138 (coiled-coil domain containing 138)
- FHIT (fragile histidine triad diadenosine triphosphatase)
- IFI6 (interferon alpha inducible protein 6)
- TBC1D22A (TBC1 domain family member 22A)
- PRH1 (proline rich protein HaeIII subfamily 1)
- IGFBP3 (insulin like growth factor binding protein 3)
- ITPR1 (inositol 1,4,5-trisphosphate receptor type 1)
- ATP1B1 (ATPase Na+/K+ transporting subunit beta 1)
- TENT5A (terminal nucleotidyltransferase 5A)
- FAM20C (FAM20C golgi associated secretory pathway kinase)
- TM4SF1 (transmembrane 4 L six family member 1)
- PDE4D (phosphodiesterase 4D)
- RABGEF1 (RAB guanine nucleotide exchange factor 1)
- S100A6 (S100 calcium binding protein A6)
- TNS3 (tensin 3)
- APOLD1 (apolipoprotein L domain containing 1)
- NABP1 (nucleic acid binding protein 1)
- CTSD (cathepsin D)
- BZW1 (basic leucine zipper and W2 domains 1)
- CALM1 (calmodulin 1)
- TUFT1 (tuftelin 1)
- S100A10 (S100 calcium binding protein A10)
- DDX60 (DExD/H-box helicase 60)
- HM13 (histocompatibility minor 13)
- ETV6 (ETS variant transcription factor 6)
- AHRR (aryl hydrocarbon receptor repressor)
- SUMF1 (sulfatase modifying factor 1)
- DDX5 (DEAD-box helicase 5)
- TMEM165 (transmembrane protein 165)
- NBEA (neurobeachin)
- KDM3B (lysine demethylase 3B)
- ACOXL (acyl-CoA oxidase like)
- RPS21 (ribosomal protein S21)
